Organism: Mus musculus
Source: Enrichr library RummaGEO DrugPerturbations 2025 (part 1 of 2)
Set type: genes differentially expressed after treatment with a drug or compound
Resource: https://rummageo.com/

Up-regulated or higher (1636):
Aatf, Abca2, Abcb1b, Abcc1, Abcg1, Abhd11, Abhd14b, Abhd17b, Abhd17c, Abi2, Ablim1, Abr, Acad11, Acad8, Acadm, Acads, Acap1, Accs, Acot7, Acp6, Actg1, Acvr1b, Acy1, Acy3, Ada,
Adam11, Adamts10, Adap1, Adgrg3, Adgrl2, Adgrl4, Adh5, Adi1, Adprs, Adsl, Adss1, Afap1l1, Afdn, Agk, Ago1, Agpat2, Aif1l, Akap1, Akr1a1, Akr1b1, Akr1e1, Akr7a5, Alcam, Aldh5a1, Aldh7a1,
Aldoa, Alg2, Alg5, Alkbh6, Alox5ap, Amdhd1, Amigo1, Ampd2, Angptl4, Ankrd10, Ankrd29, Ankrd46, Ankrd63, Anks1, Ano10, Antxr2, Anxa11, Anxa2, Anxa4, Anxa6, Apbb2, Apex1, Apln, Appbp2, Appl1,
Appl2, Aprt, Arap1, Arb2a, Arf3, Arfgef3, Por, Arfip2, Arhgap15, Arhgap18, Arhgap10, Arhgap25, Arhgap30, Arhgap4, Arhgap45, Arhgap9, Arhgdib, Arhgef16, Arhgef18, Arhgef2, Arhgef3, Arhgef5, Arhgef6, Arl1, Armc10, Armcx1,
Armcx2, Armcx4, Arpc1b, Arpc2, Art5, As3mt, Asah1, Asb13, Asl, Asrgl1, Ass1, Atg9b, Atic, Atmin, Atosa, Atp10a, Atp13a2, Atp23, Atp2a3, Atp6v1a, Atp8b2, Atxn10, Avpi1, Azin2, B4galnt1,
B4galnt4, Baiap2, Bbs9, Bbx, Bckdha, Bckdhb, Bcl11a, Bcl2, Bcl2l14, Bcl7c, Bcs1l, Begain, Bend7, Bex2, Bfar, Bfsp2, Bgn, Bin1, Bin2, Birc2, Bivm, Blcap, Bloc1s2, Bmal1, Bmi1,
Bmpr2, Bod1, Bop1, Bphl, Bri3bp, Btbd3, Btbd9, Bzw2, C1qbp, Ca12, Ca9, Cabcoco1, Cables1, Cacna1a, Cacnb1, Cadps2, Calcrl, Calhm6, Camk1, Camk2d, Camk2g, Camkk1, Capg, Capn2, Capzb,
Card19, Casd1, Catsperg2, Cav2, Cavin1, Cavin3, Cbfa2t3, Cbfb, Cbx4, Cbx8, Cc2d2a, Ccar2, Ccdc102a, Ccdc125, Ccdc149, Ccdc166, Ccdc181, Ccdc191, Ccdc40, Ccdc50, Ccdc69, Ccdc8, Ccdc86, Ccnd2, Ccnjl,
Ccnq, Ccser2, Cct2, Cct3, Cct5, Cd1d1, Cd200, Cd27, Cd274, Cd276, Cd320, Cd34, Cd37, Cd53, Cd63, Cd79b, Cd9, Cd93, Cdc42se2, Cdca7, Cdca7l, Cdk10, Cdk4, Cdk6, Cebpa,
Celf2, Cep19, Cep68, Cerk, Cers4, Cers5, Chchd4, Chchd6, Chlsn, Chmp2b, Chrnb1, Chst12, Cilk1, Cited2, Ckap4, Clcf1, Cldn4, Clic5, Clip4, Cln3, Clnk, Clns1a, Cmss1, Cmtm6, Cmtm7,
Cmtm8, Cnn2, Cnot6l, Cnrip1, Coasy, Cog5, Coil, Col16a1, Col4a1, Col4a2, Colgalt1, Commd7, Cops7a, Coq2, Coro1a, Coro7, Cotl1, Cox10, Cpne3, Cpq, Cpsf3, Crispld1, Crlf2, Crot, Crtap,
Cry1, Csf1, Csf2rb, Csgalnact1, Csnk1e, Csrp2, Cstpp1, Ctbp2, Ctdspl, Ctnnbip1, Ctps2, Ctsc, Ctsz, Ctu1, Ctu2, Ctxn1, Cuedc1, Cxxc5, Cyb5b, Cyba, Cyfip1, Cyfip2, Cyp4v3, Cyp7b1, Cyria,
Cyrib, Cytip, Cyth4, Czib, Dab2ip, Dach1, Dapp1, Dbp, Dctd, Ddah2, Ddx10, Ddx18, Ddx31, Ddx54, Decr1, Def6, Dennd11, Dennd1b, Dennd1c, Dennd2d, Dennd3, Deptor, Dexi, Dgkg, Dgkz,
Dglucy, Dhcr7, Dhodh, Dhrs1, Dio2, Dkkl1, Dleu7, Dlgap4, Dmac2, Dnajc1, Dnajc2, Dnlz, Dnmt3a, Dnmt3b, Dntt, Dock1, Dock10, Dock11, Dock2, Dpcd, Dph1, Dpp4, Dpy19l3, Drap1, Drc7,
Dst, Dtd1, Dusp18, Dusp2, Dusp22, Dync2li1, DYNLT2, Dyrk2, E2f5, Ebna1bp2, Ebpl, Ech1, Echdc3, Echs1, Ecscr, Edar, Edem2, Eef1a1, Eef1g, Eef2kmt, Eeig1, Eeig2, Efcc1, Efhd2, Efna1,
Efna4, Egfl7, Egln3, Ehd3, Ehmt2, Eid2, Eif3f, Eif4b, Eif4e3, Elac1, Elavl4, Elmo1, Elovl5, Elovl6, Elovl7, Elp2, Elp3, Emc4, Emcn, Emid1, Emilin1, Eml4, Emp3, Enoph1, Entpd1,
Entpd6, Epb41l1, Epb41l4b, Epop, Epsti1, Erap1, Erg, Ergic3, Erp27, Esam, Esr1, Etfb, Etnk2, Ets2, Etv3, Etv6, Eva1b, Evi2b, Exd2, Exo5, Exoc3l2, Exoc6b, Exosc5, Exosc6, Ext2,
Eya1, F11r, F2rl3, Faap20, Fabp5, Fam120b, Fam171a1, Fam174a, Fam174b, Fam177a, Fam185a, Fam217b, Fam234a, Fam43a, Fam98c, Fbh1, Fbl, Fbxl6, Fbxo16, Fbxo17, Fbxo21, Fbxo22, Fbxo4, Fbxw10, Fchsd2,
Fdxr, Fes, Fgd1, Fgd2, Fggy, Fhl2, Fhl3, Fkbp1a, Fkbp4, Fkbp9, Fli1, Flnb, Flot1, Fmnl1, Fnbp1, Fnbp1l, Fndc10, Foxa3, Foxp1, Foxred2, Fpgs, Frmd6, Frmd8, Fsaf1, Fstl1,
Fundc1, Fut7, Fxyd5, Fyn, Fyttd1, Fzd8, G3bp1, G6pc3, Galk1, Galk2, Galns, Galnt11, Galnt5, Galnt7, Gapdh, Gar1, Gata2, Gata3, Gatm, Gbe1, Gbx2, Gcat, Gchfr, Gcnt2, Gcsam,
Gcsh, Gfus, Galt, Gimap1, Gjb3, Gkap1, Glb1, Glipr1, Glrx3, Glud1, Gm2a, Gmds, Gmfg, Gmip, Gna15, Gnb4, Gnb5, Gne, Gng10, Gng12, Gng2, Gnl1, Gnl3, Gnpda2, Gnptab,
Gnptg, Gns, Golm2, Gorasp1, Gorasp2, Got1, Gpatch4, Gpd1l, Gpd2, Gpn1, Gpr171, Gprasp3, Gprc5b, Gpsm1, Gpsm3, Gpt2, Gpx7, Gramd1a, Gramd1b, Gramd2b, Grb7, Grk3, Grwd1, Gsdmd, Gsn,
Gsto1, Gtf2i, Gtf2ird1, Gtf3a, Gtf3c6, Gtpbp6, Gucy1a1, Gusb, Gyg1, H13, Hacd4, Hacl2, Hadh, Haghl, Hddc2, Hdgfl3, Hdx, Heatr1, Heg1, Hemk1, Hes6, Hexa, Hexb, Hgh1, Hgsnat,
Hhex, Hibadh, Hilpda, Hip1r, Hivep3, Hk3, HLA-DOA, Hlcs, Hmgn1, Hmgn3, Hmox2, Hnf4a, Hnmt, Homer3, Hoxa10, Hoxa2, Hoxa5, Hoxa7, Hoxb4, Hoxb5, Hsbp1, Hsd17b11, Hsd17b4, Hsd17b8, Hsd3b7,
Hsf2bp, Hsh2d, Hsp90ab1, Hspa9, Hspbp1, Ica1, Icam1, Icam2, Ide, Idh1, Idh2, Ier3, Ifi44l, Ifngr1, Ift22, Ift38, Ift43, Ift81, Igbp1, Igfbp4, Igsf10, Igsf9, Ikbip, Ikbke, Ikzf2,
Il12a, Il15, Il16, Il17rc, Il17re, Il18, Il18rap, Il21r, Il27ra, Il2rg, Il6st, Impa2, Impact, Impdh1, Impdh2, Inf2, Inpp1, Inpp4a, Insl3, Iqce, Iqgap1, Iqgap2, Irag2, Irak3, Irf2bpl,
Isoc1, Isyna1, Itga6, Itgal, Itgb4, Itih5, Itm2b, Itm2c, Itpk1, Itpkb, Itpr3, Ivd, Jag2, Jagn1, Jakmip1, Jdp2, Jkamp, Jtb, Kcnab2, Kcnh2, Elk3, Kcnj14, Kcnk12, Kcnq5, Kctd10,
Kctd12, Kctd15, Kctd17, Kdsr, KIAA2012, Kif17, Kirrel1, Klhl22, Klhl4, Klhl5, Klhl6, Klk8, Krtcap2, Kyat3, Lamtor4, Lap3, Laptm4b, Laptm5, Lasp1, Lat, Lax1, Layn, Lcp2, Ldaf1, Ldha,
Ldhb, Leprotl1, Letmd1, Lgals3bp, Lgals9, Lhpp, Lig3, Limd2, Lipa, Llph, Lmf1, Lmo4, LOC728743, Lonp2, Lpgat1, Lpin1, Lpp, Lrch2, Lrrn4, Lrfn1, Lrig3, Lrmda, Lrp5, Lrrc23, Lrrc49,
Lrrc58, Lrrc71, Lrrc75a, Lrrc9, Lrrfip1, Lsp1, Lta4h, Ltb, Ltbp4, Ltbr, Ltv1, Lxn, Lyn, Lysmd2, Lzts2, Macrod1, Macroh2a1, Maged1, Magi2, Mamdc2, Maml2, Maml3, Man2a2, Man2b1, Manba,
Maneal, Mansc1, Map2k5, Map3k3, Map4k1, Map4k3, Map7, Map9, Mapkapk2, Mapkapk3, Marcksl1, Marveld1, Mast3, Matk, Mbnl2, Mboat7, Mc5r, Mccc2, Mcfd2, Mcoln2, Mcoln3, Mcrip1, Mctp1, Mdga1, Mdh1,
Mecom, Med11, Med12l, Mef2c, Meis1, Mex3a, Mfge8, Mfng, Mfsd6, Mga, Mgat4a, Mgat5, Mgmt, Mgrn1, Mgst1, Mif, Miga1, Mink1, Mlec, Mlycd, Mmd, Mob3a, Mpnd, Mri1, Mrpl12,
Mrpl23, Mrpl24, Mrps2, Mrps27, Mrps6, Msantd4, Msi2, Msra, Msrb2, Msto1, Mtap, Mtch1, Mtdh, Mtln, Mtmr9, Mvb12a, Mxd4, Myadm, Myb, Mybbp1a, Mycbp2, Myct1, Myl12b, Mylk, Nmi,
Myo1f, Myo1g, Myo5a, N4bp3, Naa10, Naa25, Nab2, Nadk, Naf1, Nagk, Nagpa, Napsa, Naxd, Naxe, Nbdy, Nbeal2, Ncf1, Ncf2, Nckap1l, Ncs1, Ndrg2, Ndst1, Nedd4, Nefh, Neurl1a,
Nfatc1, Nfic, Nfkb1, Nfkbie, Nherf1, Nhlrc1, Nhp2, Niban2, Nicn1, Nifk, Nim1k, Nip7, Nipsnap1, Nkx2-3, Nln, Nme4, Nmrk1, Nnt, Nob1, Myc, Nop10, Nop16, Nop2, Nop53, Notch3,
Noxa1, Npc2, Npepl1, Nr0b2, Nr1d2, Nr2f6, Tec, Nrros, Nsg1, Nsun5, Nt5c3b, Ntan1, Ntpcr, Nudt14, Nudt16, Nudt3, Nufip1, Nxn, Ociad2, Ocrl, Oma1, Orai1, Orai2, Orai3, Osbpl9,
Osgep, Ostf1, Otos, Otulinl, Oxa1l, P2rx4, P3h4, P4hb, Pabpc4l, Pafah2, Palm, Pank1, Panx1, Paox, Pag1, Papss1, Paqr8, Pard3b, Pard6g, Park7, Parp3, Parp6, Parp8, Paxx, Pcbp4,
Pcca, Pcgf2, Pcnx1, Pcp4l1, Pctp, Pdcd2, Pdcd4, Pdcl3, Pde9a, Pdia4, Pdia5, Pdia6, Pdk1, Pdlim2, Pdlim7, Pdp2, Pdrg1, Pdxk, Pear1, Pebp1, Pecam1, Pecr, Peli2, Pes1, Pex11g,
Pex13, Pex5, Pex7, Pfkfb3, Pfkp, Pgam1, Pgd, Pgghg, Pgk1, Pgls, Pglyrp2, Pgm1, Pgm3, Phactr2, Phb1, Phc1, Pheta1, Phf20, Phf21a, Phf21b, Phgdh, Phlda2, Phldb2, Phldb3, Phpt1,
Phyh, Pigh, Pigp, Pigq, Pigu, Pigx, Pik3cg, Pip4k2b, Pisd, Pitpna, Pkia, Pkm, Pak1, Pkn3, Pkp3, Pkp4, Plac8, Plcb3, Plcg1, Pld2, Plek, Plekha2, Plekha3, Plekha5, Plekhb2,
Plekhg3, Plekho1, Plgrkt, Plod2, Plod3, Plp2, Plpp6, Pls3, Plscr3, Plxdc2, Plxna3, Plxnd1, Pnck, Pnrc1, Podnl1, Pogk, Poglut1, Poglut2, Poglut3, Poldip2, Polr1b, Polr1e, Polr1g, Polr1h, Polr2e,
Polr2h, Polr3h, Pomgnt1, Pomgnt2, Pomk, Pou2af3, Pou6f1, Ppa1, Ppan, Ppia, Ppic, Ppie, Ppif, Ppm1f, Ppm1m, Ppp1r11, Ppp1r14b, Ppp1r18, Ppp1r26, Ppp1r36, Ppp1r3b, Ppp2r3a, Ppp3ca, Ppt1, Ppt2,
Praf2, Prdm5, Prdx5, Prickle3, Prkaa2, Prkacb, Prkag2, Prkce, Prkch, Prkcq, Prkd2, Prkd3, Prkra, Prkx, Prmt3, Prmt5, Prmt7, Procr, Prorp, Prps2, Prpsap1, Prpsap2, Prrc1, Prrt1, Prss57,
Cap1, Psat1, Psd4, Psen2, Psmb10, Psmb8, Psme1, Psme2, Psmg1, Psph, Pstpip1, Pten, Tep1, Pter, Ptgds, Ptgs1, Ptk2b, Ptk7, Ptms, Ptov1, Ptpmt1, Ptpn18, Ptpn21, Ptpn22, Ptpn6, Ptpn7,
Ptprc, Ptpre, Ptprf, Ptprs, Pts, Pum3, Pus1, Pwp1, Pwwp3b, Pxylp1, Pycr3, Pygb, Pygl, Qdpr, Qtrt1, Rab11fip5, Rab17, Rab29, Rab2a, Rab31, Rab32, Rab36, Rab37, Rab38, Rab3d,
Rab4a, Rabac1, Rabep2, Rac2, Rad51d, Rai14, Rala, Ralgps2, Ramp1, Rangrf, Rap1gds1, Rapgef5, Rapsn, Rasa3, Rasa4, Rasal3, Rasgrp2, Rassf2, Rassf5, Rassf6, Rbfa, Rbfox2, Rbpms, Rbpms2, Rcn1,
Rcbtb2, Rcc1l, Rcl1, Rcn2, Rcsd1, Reep3, Repin1, Reps1, Retreg1, Retsat, Rftn1, Rfx5, Rfx7, Rfx8, Rgl2, Rgs19, Rgs2, Rhbdd2, Rhobtb1, Rhoh, Rhoj, Rhoq, Ric8a, Rigi, Rilpl1,
Rilpl2, Rin3, Rinl, Riox1, Riox2, Ripk3, Ripor2, Rmnd5b, Rnase6, Rnf122, Rnf13, Rnf130, Rnf135, Rnf144a, Rnf150, Rnf180, Rnf185, Rnf217, Rnh1, Rnpep, Robo3, Robo4, Ror2, Rp9, Rpl14,
Rpl15, Rpl4, Rpn1, Rpp40, Rps14, Rps3, Rpsa, Rpusd4, Rras2, Rrp15, Rrp1b, Rrp7a, Rrp9, Rsl1d1, Rsl24d1, Rsrc1, Rsu1, Rtcb, Rtl6, Rtn4r, Rufy1, Rundc3b, Runx2, Runx3, Rusc1,
Ruvbl1, Ruvbl2, Rwdd2b, Rxylt1, S100a1, S100a10, S100a11, S1pr4, Saraf, Sash3, Saysd1, Scamp1, Scamp2, Scap, Scarf1, Scrn2, Sdad1, Sdc2, Sdhaf1, Sdr39u1, Sdsl, Sec31a, Selenop, Selenos, Selenow,
Selplg, Sema3d, Septin1, Septin6, Septin9, SERHL2, Serpinh1, Sesn3, Sestd1, Setd7, Aig1, Sfi1, Sft2d2, Sgcb, Sgce, Sh2d5, Sh3bgrl3, Shisa5, Shmt1, Shroom4, Sigirr, Sigmar1, Sik3, Sil1, Sinhcaf,
Sirt3, Sirt5, Six5, Skap2, Ski, Slain1, Slc12a7, Slc16a2, Slc18a1, Slc18a2, Slc19a1, Slc22a3, Slc22a5, Slc23a2, Slc24a3, Slc25a13, Slc25a15, Slc25a27, Slc25a4, Slc25a45, Slc27a6, Slc2a3, Slc30a7, Slc35b2, Slc35b4,
Slc35c1, Slc35e4, Slc35f2, Slc35f5, Slc35h1, Slc38a1, Slc39a11, Slc39a14, Slc39a6, Slc40a1, Slc44a2, Slc50a1, Slc5a9, Slc61a1, Slc67a1, Slc7a6, Slc7a8, Lat2, Slco3a1, Smad1, Smad4, Smad5, Smarca2, Smim10l2a, Smim14, Smim19,
Smo, Smpd2, Sms, Smyd2, Smyd3, Smyd5, Snapin, Sncaip, Snn, Snrk, Snrpa, Snrpn, Snx10, Snx18, Snx30, Snx4, Snx6, Snx9, Soat1, Socs5, Sorbs3, Sorl1, Sort1, Sox18, Spaca1,
Spart, Spata6, Spg21, Spi1, Spint2, Spire2, Spns1, Spo11, Spout1, Spsb4, Sptan1, Sptbn1, Sptlc2, Sptssa, Srgap1, Srgn, Srl, Srm, Srpk1, Srpk2, Ss18, Sstr2, St13, St6galnac4, St8sia4,
Stambpl1, Stat3, Stat4, Stat5a, Sting1, Stk26, Stoml1, Stox1, Stx4a, Stx6, Suclg1, Suclg2, Surf2, Susd4, Swap70, Syde1, Sypl1, Syt3, Tacstd2, Taf1b, Tagln2, Tamalin, Tapbpl, Tbc1d1, Tbc1d10c,
Tbcb, Tbkbp1, Tbrg1, Tcea2, Tceal5, Tcf25, Tcf7l2, Tcn2, Tcof1, Tcp11l1, Tdrkh, Tead2, Tef, Tert, Tes, Tespa1, Tex264, Tfap4, Tgfbi, Tgfbr2, Tgif1, Thap3, Thnsl2, Thsd1, Thumpd1,
Thyn1, Tie1, Timp2, Tm2d2, Tm6sf1, Tma16, Tmbim1, Tmed3, Tmed4, Tmeff1, Tmem106c, Tmem120a, Tmem121, Tmem135, Tmem147, Tmem154, Tmem176a, Tmem176b, Tmem185b, Tmem191, Tmem201, Tmem205, Tmem216, Tmem229b, Tmem242,
Tmem254, Tmem273, Tmem35b, Tmem38b, Tmem40, Tmem42, Tmem43, Tmem71, Tmem98, Tmsb4x, Tnfaip8, Tnfrsf13b, Tnfrsf18, Tnfrsf1a, Tnfrsf1b, Tnfsf10, Tnfsf14, Tnfsf9, Tomm34, Tomm5, Top1mt, Tor2a, Tor3a, Lcp1, Tpd52,
Tpi1, Tpm2, Tradd, Traf3ip3, Trappc5, Treml2, Trh, Trim35, Trim68, Trio, Trip10, Triqk, Trmt112, Trmt61a, Trnau1ap, Trp53, Trp53i13, Trpc6, Trpv2, Trub1, Tsen2, Tsen34, Tshz3, Tsnax, Tspan13,
Tspan14, Tspan2, Tspan3, Tspan31, Tspan4, Tspan5, Tspan6, Tspear, Tsr1, Tsr2, Ttc21b, Ttc27, Ttc3, Ttc5, Ttc7b, Ttc8, Ttl, Ttpa, Tubb6, Tufm, Tulp4, Tvp23b, Twf2, Twnk, Txndc12,
Txndc16, Txndc5, Uap1l1, Ubash3b, Ube2d1, Ube2q1, Ube2ql1, Ubfd1, Ubl3, Ubxn11, Ubxn6, Uchl1, Ucn, Ugdh, Unc13d, Unc93b1, Uqcc3, Usp22, Usp36, Utp15, Vamp4, Vangl2, Vasp, Vav1, Vav3,
Vdr, Vezf1, Vgll4, Vim, Vipas39, Vipr2, Vkorc1, Vmac, Vnn1, Vps36, Was, Washc1, Washc3, Wdfy2, Wdfy4, Wdr1, Wdr12, Wdr18, Wdr36, Wdr41, Wdr43, Wdr73, Wdr74, Wdr77, Whrn,
Wipf1, Wls, Wnt5b, Wwc2, Xkr6, Xpc, Xrcc5, Xrn2, Xxylt1, Ybx1, Yif1a, Yif1b, Ypel1, Ywhaz, Zbed3, Zc2hc1a, Zc3h12c, Zc4h2, Zcchc24, Zdhhc1, Zdhhc18, Zfp1, Zfp12, Zfp202, Zfp354c,
Zfp36l2, Zfp422, Zfp467, Zfp521, Zfp523, Zfp532, Zfp575, Zfp579, Zfp593, Zfp618, Zfp637, Zfp704, Zfp706, Zfp710, Zfp746, Zfp771, Zfp90, Zkscan17, Zmym3, Zmym4, Zmynd11, ZNF184, ZNF282, ZNF358, ZNF444,
ZNF623, Znhit6, Znrf1, Znrf2, Zpr1, Zscan2, Zscan26, Zyx

Down-regulated or lower (1743):
Aak1, Aars1, Abat, Abca7, Abcb10, Abcb6, Abcb7, Abcb9, Abcc5, Abcg2, Abcg4, Abhd16a, Abhd2, Abhd5, Abtb1, Acadl, Acap3, Acer3, Ache, Acin1, Ackr1, Acmsd, Acp1, Acp5, Acsl1,
Acss1, Actn4, Actr1a, Adam10, Adcy6, Add2, Adipor1, Adissp, Adrb2, Adrm1, Aff1, Afg3l2, Afmid, Agfg1, Agfg2, Ago2, Agpat4, Agrn, Ahctf1, Ahcyl2, Akap10, Akap7, Aknad1, Alad, Alas2

Gene list: GSE58724 1 V 0 OXYMETHOLONE MOUSE
Study: GSE58724
